# CPC014 VCAP 24H-gr-109-10.0

Organism: Homo sapiens
Source: Enrichr library LINCS L1000 Chem Pert
Set type: genes differentially expressed after treatment with a drug or compound
Resource: https://clue.io/

Up-regulated or higher (136):
- FGF5 (fibroblast growth factor 5)
- ATP6V0E1 (ATPase H+ transporting V0 subunit e1)
- CD4 (CD4 molecule)
- MYO1F (myosin IF)
- GJB3 (gap junction protein beta 3)
- CLN8 (CLN8 transmembrane ER and ERGIC protein)
- PTPN21 (protein tyrosine phosphatase non-receptor type 21)
- RBCK1 (RANBP2-type and C3HC4-type zinc finger containing 1)
- L1CAM (L1 cell adhesion molecule)
- AASS (aminoadipate-semialdehyde synthase)
- XBP1 (X-box binding protein 1)
- ITGB5 (integrin subunit beta 5)
- PRCP (prolylcarboxypeptidase)
- ARHGEF17 (Rho guanine nucleotide exchange factor 17)
- EPS15 (epidermal growth factor receptor pathway substrate 15)
- LDB3 (LIM domain binding 3)
- NPHS1 (NPHS1 adhesion molecule, nephrin)
- DPYSL4 (dihydropyrimidinase like 4)
- CLOCK (clock circadian regulator)
- P2RY2 (purinergic receptor P2Y2)
- ARHGEF3 (Rho guanine nucleotide exchange factor 3)
- ITGA2B (integrin subunit alpha 2b)
- INHBE (inhibin subunit beta E)
- LAMA2 (laminin subunit alpha 2)
- FOXC2 (forkhead box C2)
- NR0B2 (nuclear receptor subfamily 0 group B member 2)
- KRT5 (keratin 5)
- DTNA (dystrobrevin alpha)
- PLCE1 (phospholipase C epsilon 1)
- HOMER2 (homer scaffold protein 2)
- TLR5 (toll like receptor 5)
- TPM1 (tropomyosin 1)
- PPP2R5D (protein phosphatase 2 regulatory subunit B'delta)
- SPAG7 (sperm associated antigen 7)
- ATXN2L (ataxin 2 like)
- PRL (prolactin)
- EN2 (engrailed homeobox 2)
- LOXL2 (lysyl oxidase like 2)
- PAX8 (paired box 8)
- LAP3 (leucine aminopeptidase 3)
- ABR (ABR activator of RhoGEF and GTPase)
- CRBN (cereblon)
- BET1 (Bet1 golgi vesicular membrane trafficking protein)
- EHD2 (EH domain containing 2)
- CLCNKB (chloride voltage-gated channel Kb)
- ATP5MJ (ATP synthase membrane subunit j)
- IL16 (interleukin 16)
- PRKCI (protein kinase C iota)
- CAPRIN1 (cell cycle associated protein 1)
- CRTAP (cartilage associated protein)
- OSGIN1 (oxidative stress induced growth inhibitor 1)
- TMEM97 (transmembrane protein 97)
- HAVCR1 (hepatitis A virus cellular receptor 1)
- CCDC6 (coiled-coil domain containing 6)
- SHTN1 (shootin 1)
- ADAMTS7 (ADAM metallopeptidase with thrombospondin type 1 motif 7)
- SNHG20 (small nucleolar RNA host gene 20)
- ITGA8 (integrin subunit alpha 8)
- PAX4 (paired box 4)
- RENBP (renin binding protein)
- NR0B1 (nuclear receptor subfamily 0 group B member 1)
- CALU (calumenin)
- KCNK15 (potassium two pore domain channel subfamily K member 15)
- CDH10 (cadherin 10)
- GGCX (gamma-glutamyl carboxylase)
- CREB1 (cAMP responsive element binding protein 1)
- CDKN2A (cyclin dependent kinase inhibitor 2A)
- ATOSB (atos homolog B)
- AKT1 (AKT serine/threonine kinase 1)
- LRP3 (LDL receptor related protein 3)
- SLC19A4P (solute carrier family 19 member 4, pseudogene)
- BBIP1 (BBSome interacting protein 1)
- IQGAP1 (IQ motif containing GTPase activating protein 1)
- CACNA1I (calcium voltage-gated channel subunit alpha1 I)
- ACAA2 (acetyl-CoA acyltransferase 2)
- CAPN10 (calpain 10)
- CCKAR (cholecystokinin A receptor)
- AMDHD2 (amidohydrolase domain containing 2)
- CA5BP1 (carbonic anhydrase 5B pseudogene 1)
- NTRK2 (neurotrophic receptor tyrosine kinase 2)
- ERAP1 (endoplasmic reticulum aminopeptidase 1)
- PGM5 (phosphoglucomutase 5)
- PTK2B (protein tyrosine kinase 2 beta)
- XK (X-linked Kx blood group antigen, Kell and VPS13A binding protein)
- KATNA1 (katanin catalytic subunit A1)
- TRIB3 (tribbles pseudokinase 3)
- C11orf71 (chromosome 11 open reading frame 71)
- CERS4 (ceramide synthase 4)
- HBB (hemoglobin subunit beta)
- ALMS1 (ALMS1 centrosome and basal body associated protein)
- XPNPEP2 (X-prolyl aminopeptidase 2)
- LMCD1 (LIM and cysteine rich domains 1)
- HDC (histidine decarboxylase)
- ADAMTS8 (ADAM metallopeptidase with thrombospondin type 1 motif 8)
- ARHGAP22 (Rho GTPase activating protein 22)
- NPAS2 (neuronal PAS domain protein 2)
- PRR5 (proline rich 5)
- IDH3A (isocitrate dehydrogenase (NAD(+)) 3 catalytic subunit alpha)
- BTD (biotinidase)
- SYK (spleen associated tyrosine kinase)
- TALDO1 (transaldolase 1)
- KCNS1 (potassium voltage-gated channel modifier subfamily S member 1)
- TANC2 (tetratricopeptide repeat, ankyrin repeat and coiled-coil containing 2)
- CCDC59 (coiled-coil domain containing 59)
- CHD8 (chromodomain helicase DNA binding protein 8)
- KDM4A (lysine demethylase 4A)
- PRKX (protein kinase cAMP-dependent X-linked catalytic subunit)
- MVB12B (multivesicular body subunit 12B)
- LRRC15 (leucine rich repeat containing 15)
- TMCO1 (transmembrane and coiled-coil domains 1)
- KDM5B (lysine demethylase 5B)
- PLPP1 (phospholipid phosphatase 1)
- ATXN10 (ataxin 10)
- PPP2R5B (protein phosphatase 2 regulatory subunit B'beta)
- WSB1 (WD repeat and SOCS box containing 1)
- FGA (fibrinogen alpha chain)
- CYTH1 (cytohesin 1)
- NCK1 (NCK adaptor protein 1)
- PPIA (peptidylprolyl isomerase A)
- COMT (catechol-O-methyltransferase)
- ZNF329 (zinc finger protein 329)
- FOXF1 (forkhead box F1)
- PPP1R14B (protein phosphatase 1 regulatory inhibitor subunit 14B)
- P2RY14 (purinergic receptor P2Y14)
- COPZ1 (coat protein complex I subunit zeta 1)
- TNFAIP8 (TNF alpha induced protein 8)
- CEP97 (centrosomal protein 97)
- KCNMA1 (potassium calcium-activated channel subfamily M alpha 1)
- HTR5A (5-hydroxytryptamine receptor 5A)
- CCR1 (C-C motif chemokine receptor 1)
- MAPKBP1 (mitogen-activated protein kinase binding protein 1)
- APMAP (adipocyte plasma membrane associated protein)
- CD40 (CD40 molecule)
- ARHGAP19 (Rho GTPase activating protein 19)
- PPFIBP2 (PPFIB scaffold protein 2)
- ARID5B (AT-rich interaction domain 5B)

Down-regulated or lower (143):
- COG7 (component of oligomeric golgi complex 7)
- TLR4 (toll like receptor 4)
- DNASE1 (deoxyribonuclease 1)
- CLSTN1 (calsyntenin 1)
- PIP4K2B (phosphatidylinositol-5-phosphate 4-kinase type 2 beta)
- FCAR (Fc alpha receptor)
- CD14 (CD14 molecule)
- ZNF821 (zinc finger protein 821)
- DSG2 (desmoglein 2)
- GNB5 (G protein subunit beta 5)
- CCDC88A (coiled-coil and HOOK domain protein 88A)
- BBS7 (Bardet-Biedl syndrome 7)
- SRC (SRC proto-oncogene, non-receptor tyrosine kinase)
- ADD3 (adducin 3)
- ACSL3 (acyl-CoA synthetase long chain family member 3)
- COPB2 (coat protein complex I subunit beta 2)
- JADE2 (jade family PHD finger 2)
- RRP8 (ribosomal RNA processing 8)
- TGFBR2 (transforming growth factor beta receptor 2)
- ALDH1B1 (aldehyde dehydrogenase 1 family member B1)
- ATRN (attractin)
- GPER1 (G protein-coupled estrogen receptor 1)
- EML3 (EMAP like 3)
- ASIC3 (acid sensing ion channel subunit 3)
- CALM3 (calmodulin 3)
- DKC1 (dyskerin pseudouridine synthase 1)
- GRB14 (growth factor receptor bound protein 14)
- DIAPH1 (diaphanous related formin 1)
- CACYBP (calcyclin binding protein)
- NOL3 (nucleolar protein 3)
- CAMKK2 (calcium/calmodulin dependent protein kinase kinase 2)
- BCKDHB (branched chain keto acid dehydrogenase E1 subunit beta)
- ICA1 (islet cell autoantigen 1)
- PIK3R3 (phosphoinositide-3-kinase regulatory subunit 3)
- CYB5B (cytochrome b5 type B)
- ABCD1 (ATP binding cassette subfamily D member 1)
- NT5DC2 (5'-nucleotidase domain containing 2)
- CR2 (complement C3d receptor 2)
- DKFZP547G183
- C2CD2 (C2 calcium dependent domain containing 2)
- CAPN6 (calpain 6)
- RAB27A (RAB27A, member RAS oncogene family)
- ADSL (adenylosuccinate lyase)
- ATP6V0A2 (ATPase H+ transporting V0 subunit a2)
- CNTLN (centlein)
- FN3K (fructosamine 3 kinase)
- KIFBP (kinesin family binding protein)
- H2BC8 (H2B clustered histone 8)
- C1QL1 (complement C1q like 1)
- ZNF83 (zinc finger protein 83)
- CNTN2 (contactin 2)
- ASGR2 (asialoglycoprotein receptor 2)
- MYL9 (myosin light chain 9)
- APOC4 (apolipoprotein C4)
- RPL39L (ribosomal protein L39 like)
- CNOT4 (CCR4-NOT transcription complex subunit 4)
- TARBP1 (tRNA guanosine 2 -O-methyltransferase TARBP1)
- UBE3B (ubiquitin protein ligase E3B)
- EFCAB14 (EF-hand calcium binding domain 14)
- CSTF1 (cleavage stimulation factor subunit 1)
- CLTCL1 (clathrin heavy chain like 1)
- EVPL (envoplakin)
- CBLB (Cbl proto-oncogene B)
- DOCK2 (dedicator of cytokinesis 2)
- EXOSC1 (exosome component 1)
- STXBP2 (syntaxin binding protein 2)
- ASH1L (ASH1 like histone lysine methyltransferase)
- ZNF862 (zinc finger protein 862)
- RBM15B (RNA binding motif protein 15B)
- PTK2 (protein tyrosine kinase 2)
- HFE (homeostatic iron regulator)
- PRKACA (protein kinase cAMP-activated catalytic subunit alpha)
- FETUB (fetuin B)
- GATA3 (GATA binding protein 3)
- NAXD (NAD(P)HX dehydratase)
- CNOT6 (CCR4-NOT transcription complex subunit 6)
- CER1 (cerberus 1, DAN family BMP antagonist)
- ANXA2P2 (annexin A2 pseudogene 2)
- CASP7 (caspase 7)
- GPR161 (G protein-coupled receptor 161)
- CYB561D2 (cytochrome b561 family member D2)
- GRIA3 (glutamate ionotropic receptor AMPA type subunit 3)
- CENPC (centromere protein C)
- SNCA (synuclein alpha)
- GH1 (growth hormone 1)
- NRIP1 (nuclear receptor interacting protein 1)
- CHIC2 (cysteine rich hydrophobic domain 2)
- ADGRE5 (adhesion G protein-coupled receptor E5)
- TMEM259 (transmembrane protein 259)
- CROCC (ciliary rootlet coiled-coil, rootletin)
- BRD4 (bromodomain containing 4)
- COMMD9 (COMM domain containing 9)
- ATXN7L1 (ataxin 7 like 1)
- APOD (apolipoprotein D)
- CDS1 (CDP-diacylglycerol synthase 1)
- CPNE1 (copine 1)
- CIB2 (calcium and integrin binding family member 2)
- SDHAF3 (succinate dehydrogenase complex assembly factor 3)
- GOSR2 (golgi SNAP receptor complex member 2)
- SMNDC1 (survival motor neuron domain containing 1)
- ASRGL1 (asparaginase and isoaspartyl peptidase 1)
- TPD52L2 (TPD52 like 2)
- C9 (complement C9)
- PVR (PVR cell adhesion molecule)
- EEF1D (eukaryotic translation elongation factor 1 delta)
- EIF3G (eukaryotic translation initiation factor 3 subunit G)
- FBXO11 (F-box protein 11)
- DLK2 (delta like non-canonical Notch ligand 2)
- NDUFAF5 (NADH:ubiquinone oxidoreductase complex assembly factor 5)
- BRCA2 (BRCA2 DNA repair associated)
- CRYBB1 (crystallin beta B1)
- ETNK2 (ethanolamine kinase 2)
- ANKRD36BP2 (ankyrin repeat domain 36B pseudogene 2)
- DEPP1 (DEPP autophagy regulator 1)
- DCTN1 (dynactin subunit 1)
- C8A (complement C8 alpha chain)
- ARTN (artemin)
- HECW1 (HECT, C2 and WW domain containing E3 ubiquitin protein ligase 1)
- ESRRA (estrogen related receptor alpha)
- TIMM17B (translocase of inner mitochondrial membrane 17B)
- C1GALT1 (core 1 synthase, glycoprotein-N-acetylgalactosamine 3-beta-galactosyltransferase 1)
- CRK (CRK proto-oncogene, adaptor protein)
- CALR (calreticulin)
- SCAND1 (SCAN domain containing 1)
- FBP2 (fructose-bisphosphatase 2)
- CEP43 (centrosomal protein 43)
- AGTR2 (angiotensin II receptor type 2)
- DHRS2 (dehydrogenase/reductase 2)
- SHB (SH2 domain containing adaptor protein B)
- NR2E3 (nuclear receptor subfamily 2 group E member 3)
- ZNF91 (zinc finger protein 91)
- PAK6 (p21 (RAC1) activated kinase 6)
- FEZ2 (fasciculation and elongation protein zeta 2)
- FAHD2A (fumarylacetoacetate hydrolase domain containing 2A)
- BCAT1 (branched chain amino acid transaminase 1)
- SLC19A1 (solute carrier family 19 member 1)
- SLC25A46 (solute carrier family 25 member 46)
- CDC25A (cell division cycle 25A)
- ACSL5 (acyl-CoA synthetase long chain family member 5)
- GOLPH3L (golgi phosphoprotein 3 like)
- DOK4 (docking protein 4)
- CASP3 (caspase 3)
- GZMH (granzyme H)
